# CPC010 MCF7 24H-BRD-K17025677-10.0

Organism: Homo sapiens
Source: Enrichr library LINCS L1000 Chem Pert
Set type: genes differentially expressed after treatment with a drug or compound
Resource: https://clue.io/

Up-regulated or higher (47):
ABCA5, ABCA6, ACOT9, ACRV1, ADH5, ADRA2A, AGK, ALDH3A2, AMACR, APEH, ARF1, ASAP2, ASCC3, ATAD2, BHLHE40, BNC2, C2CD5, CCL5, CCR9, CEP85, CHMP1B, COPE, COPZ2, CTRB2, DPT,
EHMT1, EPB41L1, EXO5, FHL1, GGA2, GZMK, HCN2, IGFBP1, IHH, IKBKE, KCNK5, KRT31, NTRK2, PECR, PRKAR1B, PTK2B, RERGL, SMNDC1, SNCA, SPEN, SYNGR3, ZNF862

Down-regulated or lower (62):
- CLSPN (claspin)
- SNAPC3 (small nuclear RNA activating complex polypeptide 3)
- ESR1 (estrogen receptor 1)
- RFPL2 (ret finger protein like 2)
- POLR2J (RNA polymerase II subunit J)
- HNF4A (hepatocyte nuclear factor 4 alpha)
- SRGN (serglycin)
- DYNC1LI2 (dynein cytoplasmic 1 light intermediate chain 2)
- SPN (sialophorin)
- ALG8 (ALG8 alpha-1,3-glucosyltransferase)
- RAB5A (RAB5A, member RAS oncogene family)
- ALDOA (aldolase, fructose-bisphosphate A)
- WASHC3 (WASH complex subunit 3)
- SPINK2 (serine peptidase inhibitor Kazal type 2)
- MDN1 (midasin AAA ATPase 1)
- SLC38A7 (solute carrier family 38 member 7)
- SLC22A1 (solute carrier family 22 member 1)
- RFX1 (regulatory factor X1)
- SLC22A5 (solute carrier family 22 member 5)
- SLC3A2 (solute carrier family 3 member 2)
- IGHM (immunoglobulin heavy constant mu)
- PODXL (podocalyxin like)
- DNAJA2 (DnaJ heat shock protein family (Hsp40) member A2)
- PPP1R14B (protein phosphatase 1 regulatory inhibitor subunit 14B)
- TNFRSF9 (TNF receptor superfamily member 9)
- SSTR3 (somatostatin receptor 3)
- AKAP13 (A-kinase anchoring protein 13)
- PCBD1 (pterin-4 alpha-carbinolamine dehydratase 1)
- SRC (SRC proto-oncogene, non-receptor tyrosine kinase)
- SGF29 (SAGA complex associated factor 29)
- SLC30A10 (solute carrier family 30 member 10)
- SQLE (squalene epoxidase)
- LINC00115 (long independently transcribed non-coding RNA 115)
- SRPK3 (SRSF protein kinase 3)
- PLXNA1 (plexin A1)
- NOTCH2 (notch receptor 2)
- PLSCR2 (phospholipid scramblase 2)
- SPPL2B (signal peptide peptidase like 2B)
- CDC16 (cell division cycle 16)
- IGF1R (insulin like growth factor 1 receptor)
- RAP2A (RAP2A, member of RAS oncogene family)
- ALOX5AP (arachidonate 5-lipoxygenase activating protein)
- ALDH9A1 (aldehyde dehydrogenase 9 family member A1)
- DNAH9 (dynein axonemal heavy chain 9)
- SLC38A6 (solute carrier family 38 member 6)
- RNASEH2A (ribonuclease H2 subunit A)
- ITPKA (inositol-trisphosphate 3-kinase A)
- SLC29A1 (solute carrier family 29 member 1 (Augustine blood group))
- ARID4B (AT-rich interaction domain 4B)
- PLSCR4 (phospholipid scramblase 4)
- COL4A3 (collagen type IV alpha 3 chain)
- PMVK (phosphomevalonate kinase)
- CLEC1B (C-type lectin domain family 1 member B)
- MARS1 (methionyl-tRNA synthetase 1)
- GPAA1 (glycosylphosphatidylinositol anchor attachment 1)
- WIPF2 (WAS/WASL interacting protein family member 2)
- SOD2 (superoxide dismutase 2)
- POLR3F (RNA polymerase III subunit F)
- ZNF493 (zinc finger protein 493)
- DHRS12 (dehydrogenase/reductase 12)
- RPL31 (ribosomal protein L31)
- G6PC2 (glucose-6-phosphatase catalytic subunit 2)
